# LJP006 HS578T 24H-sirolimus-0.37

Organism: Homo sapiens
Source: Enrichr library LINCS L1000 Chem Pert
Set type: genes differentially expressed after treatment with a drug or compound
Resource: https://clue.io/

Up-regulated or higher (72):
FPR1 COX7A1 GADD45B IGFBP2 PNRC1 EDN1 JAM3 ZSCAN18 ADA2 SERPINE1 AZGP1 GRN LIMS1 DEFA4 SULF1 AP3S1 ANXA4 FILIP1L ARID5B CEACAM6 RCN3 SELENOP H2AC6 MN1 MTSS1
POLD4 VAV3 SYNGR3 H2BC12 CCL2 ATP9A AQP9 CAMLG AIF1 IFITM1 ZNF91 ARG1 LAMP2 ST6GAL1 SLC4A1 CEBPD THBS1 ITGBL1 SORL1 MT1E EFEMP1 GAS6 VCAN APOD LDLR
CFLAR BGN CD200 LOX NPDC1 PTGIS KRT23 PSD3 RPL31 IRS2 P4HTM LDOC1 NISCH F13A1 ZNF423 SLC7A7 HBP1 CFTR CCN2 MT1G C5AR1 SEZ6L2

Down-regulated or lower (75):
ADI1 AKR1B1 AKR1C3 ANP32E APOE ASF1B ATAD2 BNIP3 CADM1 CAV1 CDC25A CDC6 CDC7 CDK2 CENPU CSE1L DBI DDIT4 DNAJC9 DTL FABP7 FANCI FEN1 GALE GINS1
HAT1 HK2 IKBKE ITM2A KCNJ16 KRT19 KRT7 KYNU LDHB LIG1 LYN MCM10 MCM2 MCM3 MCM4 MCM5 MCM6 MELK MLLT11 MYBL2 NCAPG2 NET1 NPTX2 OPN3 PAICS
PCNA PFKP PHLDA2 POLE2 PRKDC PRPF4 RFC2 RFC3 RFC4 RGS1 RRM1 RRM2 SCGB2A2 SLC16A3 SUV39H1 TFRC TIMELESS TNC TNFRSF21 TSPAN4 TUBG1 TYMS UBE2E3 USP1 ZWINT
